Set: CRCGN012_HEPG2_24H:C05
Species: Homo sapiens
Database: Harmonizome dataset Carcinogenome Chemical Perturbation Carcinogenicity Signatures
Description: eugenol 2.49 um perturbation at 24 h in HEPG2 (Carcinogenome)
Set type: small molecule perturbation
Association: gene-small molecule perturbation associations by differential expression of gene following small molecule perturbation
Measurement: gene expression by L1000 assay

Increased expression (26):
- CYCS (cytochrome c, somatic)
- IKBKE (inhibitor of nuclear factor kappa B kinase subunit epsilon)
- CHMP6 (charged multivesicular body protein 6)
- DYNLT3 (dynein light chain Tctex-type 3)
- NUDT9 (nudix hydrolase 9)
- GATA3 (GATA binding protein 3)
- CHN1 (chimerin 1)
- ABHD4 (abhydrolase domain containing 4, N-acyl phospholipase B)
- AGL (amylo-alpha-1,6-glucosidase and 4-alpha-glucanotransferase)
- PRKCH (protein kinase C eta)
- CSK (C-terminal Src kinase)
- CXCL2 (C-X-C motif chemokine ligand 2)
- CLPX (caseinolytic mitochondrial matrix peptidase chaperone subunit X)
- LCN2 (lipocalin 2)
- NPDC1 (neural proliferation, differentiation and control 1)
- PCNA (proliferating cell nuclear antigen)
- POLE2 (DNA polymerase epsilon 2, accessory subunit)
- TIAM1 (TIAM Rac1 associated GEF 1)
- RRS1 (regulator of ribosome synthesis 1)
- SPRED2 (sprouty related EVH1 domain containing 2)
- TASP1 (taspase 1)
- SHC1 (SHC adaptor protein 1)
- JADE2 (jade family PHD finger 2)
- COQ10B (coenzyme Q10B)
- TEX10 (testis expressed 10)
- CUTA (cutA divalent cation tolerance homolog)

Decreased expression (32):
CD320, IARS2, MRPS2, ADI1, CCNB2, ZNF586, HSD17B11, PPP2R3C, TMEM109, TUBB6, FGFR4, EIF5, MAP4K4, RNF167, TLCD3A, MAPK13, TMEM115, UBXN6, IFRD2, FIS1, ADIPOR1, MAGI1, BASP1, FCGRT, SRSF4,
DNAJB14, LYL1, GJB1, MST1R, REEP5, PDIA2, ATG9A
